N-Nitrosodiethylamine-34 mg/kg in Saline-Rat-Bone marrow-1d
Rattus norvegicus, Enrichr library DrugMatrix

Set type: genes differentially expressed in rat or human cells and tissues after a compound
Resource: https://ntp.niehs.nih.gov/drugmatrix/

Up-regulated or higher (337):
Tfrc, Ypel4, Aif1, Hmgb2, Rnf26, Dhrs11, Arhgdib, Tpm2, Nek9, Tagln2, Map2k1, Cxcl12, Cxxc5, Pik3cd, Hmox1, R3hcc1, Rnasek, Slc35b4, Opa1, Kcna2, Icam2, Ibsp, Cenpt, Ankrd13c, Txn1,
Luc7l2, Ncln, Pdpk1, Gins1, Hbs1l, Nedd8, Cdkn2c, Csrp1, Cdc42, Myh9, Tob2, Med1, Ca2, Hmces, Scoc, Slc40a1, Ccl6, Tomm22, RGD1564906, Pabir1, Haus8, Cdk1, P4hb, Canx, Arhgap27,
Ghdc, Msl1, Papss1, Trappc2, Marchf6, Pon2, Mrfap1, Mdc1, Prc1, F5, Asxl1, Olig1, Igfbp5, Ucp2, Ppp4r3a, Atp6v0b, Urod, Tmcc2, Hip1, Fgl2, Ubl3, H1f0, Eef1g, Prkd2, Rnf5,
Slurp1, Nptxr, Ap2m1, Dnajc9, Slc27a3, Rhoa, Nlgn2, Glcci1, Tln1, Pfdn5, Sertad2, Irf9, Gstp1, Fech, Npy, Tcp1, Triobp, Eif4g2, Tprg1l, Pitpnm1, Thap12, Zup1, Ptprj, Zfp644, Sp110,
Rpsa, Secisbp2l, Ddx42, Pip5k1b, Cuta, Bet1, Acsl4, Lsp1, Bri3, Rere, Coa5, Wdr1, Vcam1, Rps20, Cdc50a, Cib1, Fxr2, Xab2, Lypla2, Rps19, Septin5, Inpp4b, Arf5, Rai14, Notch2,
Prex1, Myadm, Ahcy, Trap1, Wipf1, Rpl6, Btf3, Arap1, Fcna, Fermt3, Rps3a, Pias1, Tent2, Guk1, Atp6v1a, Srm, Sltm, Popdc2, Tsc22d4, Ube2v2, Ddx54, Gripap1, Hrg, Stradb, ARD1,
Kmt5c, Mmp2, Mdfic, Cda, Tollip, Ccr1, Dpy19l1, Myo9b, Hdhd2, Mon1b, Fam117a, Wdr13, Fcnb, Rbpms2, Tmem14c, Wbp2, Stk10, Tk1, Baz1b, Pacsin2, Sf3b2, Katnbl1, Adora3, Tuba1b, Acta2,
Ppp1r18, Cd37, Pan3, Vps25, Cox18, Prph, Incenp, Pgk1, Sdf2l1, Shprh, Ppp1cc, Smco4, Pcbp1, Maf, Srsf11, Ceacam1, Coq2, Cd63, Uhrf2, Nap1l4, Pnp, Anxa1, Mgst1, Faap24, Npc2,
Cbln2, Ppa1, Abcb6, Hnrnpm, Runx1, Fcgrt, Arf4, Cabp7, Zfp219, Rasa3, Tmed10, Fbxo9, Pth2r, Klf7, Ppp2r1b, Cwc25, Clic4, Fkbp1a, S100a4, Ebf3, Mrps5, Clk4, Cd74, Cops9, Tyrobp,
LOC685548, Dynll1, Thada, Ifit1, Ptpn11, Sec11a, Chd4, Pnrc2, Slc7a9, Zfand2b, Hmga2, Capn15, Mgat3, Cd36, Lage3, Fbxl14, Psma6, Ilk, Pklr, Cox14, Cdc42ep4, Rrp7a, Tram1, Sirt7, Tsc22d1,
Vdac2, Htra1, Vps51, Ldhal1, Hp, C1qa, Ttyh3, Rbis, Macroh2a1, Rps6, Arl5c, Pole4, Marf1, LOC286991, Pld2, Selenbp1, Hmgn5b, C1qb, Rpl12, Pecr, Serf2, Prg2, Ddx27, Flna, Adgre5,
Pdk3, Ptpa, Rhog, Psmd3, Rac1, Scn4a, Ldha, Atp6ap2, Mpnd, Tmed2, Zfp469, Gsta2, Iars1, Zfhx4, Tpm4, Sf3b3, Selenof, Calm3, Trnt1, Gbe1, Pfdn1, Fam174a, Gpx3, Fam98a, Cfl1,
Inhbe, Appbp2, C1qc, Tacr1, Ivns1abp, Cdk19, Cyb5a, Btg2, Rps11, Mgmt, Parl, Banf1, Snx5, Ctla2a, Zfand6, Hopx, Zfc3h1, Fn3k, Notch1, Clk3, Mknk1, Cd47, Cd44, Hprt1, Msl2,
Ppp1r9b, Dennd5a, Diaph1, Phospho2, Srgn, Cd1d1, Dusp7, Glod5, Stt3b, Pycard, Zfx, Pdlim1

Down-regulated or lower (263):
Acp5, Acyp1, Akr1a1, Alad, Alas2, Ammecr1l, Anapc11, Anp32a, Anp32e, Arl4a, Arpc1a, Arrdc1, Atg101, Atp5f1a, Atp5f1c, Atp5mc1, Atp5mc3, Atp5mf, Atp6v1c1, Axin1, Bacc1, Bach1, Bap1, Baz1a, Bloc1s2,
Bnip3l, Bpgm, Bud23, Capg, Cd53, Cdc5l, Cdh1, Cdipt, Cdkn3, Cdv3l1, Ciao2a, Clta, Cma1, Cmss1, Cnn2, Cnot9, Cnppd1, Cox17, Cox7b, Coxfa4l3, Cpeb4, Creg1, Cse1l, Ctse, Ctsh,
Cyb5b, Cycs, Dapk1, Dctpp1, Ddx6, Dek, Dhrs1, Dnajc3, Dram2, Dstn, Dus1l, Eef1b2, Eif2s1, Eif2s2, Eif3a, Eif3g, Eif5, Emc6, Etf1, Etfb, Evi2a, Ewsr1, Ezh1, Fam120a, Fam89b,
Fbl, Foxa3, Furin, Gch1, Gclm, Gda, Ggh, Glul, Gmfg, Gpbp1, Gpnmb, Gspt1, H2ax, H2az2, Hdac1, Hipk1, Hmbs, Hmgb1, Hmgn1, Hnrnpf, Hspa8, Il16, Ip6k1, Irak1, Isca1,
Kdm5b, Kel, Kgd4, Khk, Kifc1, Lamp1, Lamtor2, Lcn2, Lcp1, Lgals3, Lig1, Lig4, Limd2, LOC120102456, LOC366772, Lsm14a, Lsm5, Lyl1, Lyz2, Manbal, Med17, Memo1, Mif, Minpp1, Mmp14,
Mpp1, Mrpl45, Mrps35, Mthfd2, Nap1l1, Ndufa3, Ndufaf8, Ndufb7, Ndufb8, Nmnat3, Nop10, Nop53, Nop58, Npm1, Nsun2, Nucks1, Nudc, Nudt4, Nup210, Nxt1, Orm1, Pex19, Phb2, Pias2, Pip4k2a,
Plac8, Plbd1, Plcl2, Sag, Ppp1ca, Prdx1, Prdx2, Prelid1, Prkar2a, Prkd3, Prpsap2, Prr14, Psma2, Psma4, Psmb3, Psmb4, Psmb7, Psmc2, Psmc4, Psmd13, Psmd2, Psme4, Ptp4a3, Ptpn6, Pts,
Puf60, Rabep1, Ran, Rb1, Rbbp7, Rbm17, Rexo2, Rfc1, Rnf10, Rnpep, Rnps1, Rpia, Rpl10, Rpl10a, Rpl23, Rpl29, Rpl32, Rpl35a, Rpl39, Rps15, Rps17, Rps5, Rps7-ps20, Rps8, Rraga,
Rrp1, Rsad2, Rsrc2, S100a9, Sae1, Samm50, Sap18, Sdcbp, Sdhb, Sec23b, Selenoh, Septin2, Serp1, Sike1, Slc4a1, Smc1a, Smox, Snrpb, Snw1, Son, Sp4, Spag9, Sparc, Srsf5, Ssb,
Stk38, Stmp1, Swi5, Syvn1, Tacc3, Taldo1, Tbca, Tcp11l2, Timm8a1, Tmem134, Tmem222, Tmem50a, Tmod1, Top1, Tor1b, Tpt1, Trak2, Trappc1, Trim27, Tubb5, Ube2b, Ube2l6, Ubl4a, Ubqln1, Uqcrh,
Use1, Usp7, Vim, Vrk3, Xpo1, Xpo7, Ybx1, Ybx3, Ypel3, Ythdf1, Zdhhc16, Zfp638, Zmat2
